Organism: Homo sapiens
Source: Harmonizome dataset LINCS L1000 CMAP Signatures of Differentially Expressed Genes for Small Molecules
Set type: small molecule perturbation
Association: gene-small molecule associations by differential expression of gene following small molecule perturbation
Measurement: gene expression by L1000 assay

Increased expression (107):
ABCC3 ADI1 ALDOC ASMTL ATP1B1 ATP2B1 BNIP3 BNIP3L BTG1 BTG2 CARMIL1 CCDC85B CCNG2 CD55 CDKN1A CEMIP2 CFD CHMP4A CPM CTSH CYB5A DAPK1 DDIT4 DDX3Y DHCR24
DHCR7 EEF1A2 EIF3I ENC1 EZR FABP4 FADS3 FAM50A FDFT1 FKBP14 FKBP1B FOXO4 FTH1 FYN G6PD GDI1 GLS GOLGA8B GSTM3 HMGCR HMGCS1 IDI1 INSIG1 JAK1 KAZN
KIF2C LAGE3 LAPTM4B LDLR LGMN LIMCH1 LPCAT1 LSS MAGED1 MAN1A1 ME1 MME MSMO1 MT1X MYO5A MYRF NEU1 NFAT5 NFKBIA NIPSNAP1 NPIPB3 NQO1 NR4A3 OPN3 PAPSS1
PBXIP1 PEG10 PGK1 PGRMC2 PIK3C2B PLEKHB1 PLK2 PNRC1 R3HDM2 REG1A RPS4Y1 RPS6KA2 RSRP1 SC5D SCD SCG5 SECISBP2L SESN1 SLC6A8 SPTSSA SQLE SST STUB1 STXBP1 TENT5A
TGFBR3 TM7SF2 TPST2 TUBA1A UCHL1 VAT1 ZMAT3

Decreased expression (178):
1060P11.3, ANP32E, ANXA1, APOA2, APOBEC3B, AQP3, ARHGDIB, ASPM, AURKA, AURKB, AZGP1, BIRC5, BMP2, BRCA1, BUB1, C1R, CALML5, CBR3, CCL19, CCL5, CCNA2, CCNB2, CDC25A, CDC45, CDC5L,
CDCA3, CDK1, CDT1, CEACAM1, CENPA, CENPF, CENPN, CENPU, CEP55, CHI3L1, CILP, CLU, COL4A2, COL6A2, CST1, CXCL10, CXCL11, CXCL14, CXCL9, DBF4, DDB2, DDX39A, DLGAP5, DONSON, DPYSL3,
DTL, EZH2, FABP5, FANCI, FEN1, FGL2, FOXM1, FRZB, GAL, GBP1, GBP2, GINS1, GINS2, GPR171, GUSB, GZMA, GZMB, HDGFL3, HERC6, HES1, HJURP, HMGB2, HMGCS2, HMMR, HOPX,
ICAM3, IDO1, IFI16, IFRD2, IGF1, IGF2BP3, IL17RB, KANK1, KIF11, KIF15, KIF18B, KIF20A, KIF4A, KRT14, KRT15, KRT17, KRT5, LMNB1, LOXL1, LTF, MAFB, MALL, MAP7, MARCKS, MCM10,
MCM2, MCM3, MCM4, MCM5, MCM6, MCM7, MTHFD1, MYB, MYBL2, NCAPG, NDC80, NEK2, NIBAN1, NMI, NSD2, NTRK2, NUSAP1, PCLAF, PDHX, PERP, PKP1, PLAAT4, PLBD1, PLK1, PODXL,
POLE2, POSTN, PRC1, PRIM1, PTN, PTPRZ1, PTTG1, RAD51AP1, RBBP8, RFC3, RFC4, RGS5, RPP25, RRM1, RRM2, S100P, SCGB2A2, SERPINA1, SERPING1, SLC1A3, SLC27A2, SMC2, SMC4, SNRPB, SNRPD1,
SORBS2, SORBS3, SOX11, SOX9, SPATS2L, SPRR1A, SPRY2, SUV39H1, TF, TIPIN, TM4SF1, TMEM176B, TMPO, TNC, TNFAIP6, TOP2A, TP53, TPSAB1, TPX2, TRBC1, TRIM14, TRIM29, UBE2C, USP1, YKT6,
ZEB1, ZNF22, ZWINT

Gene list: BRD-K01436366_XMD-1150_MDAMB231_24_h_3.33_um
